Organism: Homo sapiens
Source: Enrichr library Table Mining of CRISPR Studies
Set type: hits from tables of published CRISPR screens

Genes (17):
- AHSA1 (activator of HSP90 ATPase activity 1)
- APOL4 (apolipoprotein L4)
- ATL2 (atlastin GTPase 2)
- CLDN5 (claudin 5)
- CRYBB2 (crystallin beta B2)
- DDX41 (DEAD-box helicase 41)
- DGCR6 (DiGeorge syndrome critical region gene 6)
- EPHA4 (EPH receptor A4)
- GTF2IRD2 (GTF2I repeat domain containing 2)
- IHH (Indian hedgehog signaling molecule)
- KRT39 (keratin 39)
- MIR1243 (microRNA 1243)
- PATJ (PATJ crumbs cell polarity complex component)
- RFX4 (regulatory factor X4)
- RGS14 (regulator of G protein signaling 14)
- TXNRD2 (thioredoxin reductase 2)
- WNT6 (Wnt family member 6)

Gene set: Tad crs affect predicted diseases, PMC5062081 (Table1)
Study: PMC5062081
